Gene set: CPC019 A549 24H-BRD-K28120860-10.0
Species: Homo sapiens
Database: Enrichr library LINCS L1000 Chem Pert
Set type: genes differentially expressed after treatment with a drug or compound
Resource: https://clue.io/

Up-regulated or higher (95):
TRIM13, ZXDC, ATP6V1C1, STMN1, DOCK6, CLDN18, H2BC8, ITGB3, ZWILCH, NPAS2, EPOR, NPY, BTF3P11, CREB1, RRN3, AP2S1, CTBP2, DLEC1, BCR, CHAC1, GLP2R, DDX31, LAMA2, PPFIBP1, CCR9,
ABCA6, FFAR2, RARB, AFF1, LHCGR, MICALL1, POLD4, ATP1A1, NPM1, ARHGEF18, APOE, GUCY1B1, PMP22, JMJD7, ZWINT, NR2F6, ABR, MNAT1, JPT2, CDC40, TSEN2, COPS8, C2CD5, DYNC2LI1, DIRAS3,
ZXDB, ARHGAP33, HEMK1, GNAT1, DNASE2, PTPRC, PHKB, PPP1CC, DRD2, CUL5, INPP1, ATP2B1, ASRGL1, SLC5A6, MRPS16, AGL, CCDC106, CIB2, PSMB5, ADAM17, BACE2, NPBWR2, ST3GAL6, CYP3A43, COPS7B,
HBS1L, CCHCR1, PNLIPRP2, GFAP, EPHA3, EGF, PMPCA, ACAT2, CLCA2, DUSP5, EDEM1, PPP2R5D, DNAH9, ATF5, CDH3, TAX1BP1, CXCR4, ALOX5AP, BTK, AK2

Down-regulated or lower (48):
- CD8A (CD8 subunit alpha)
- BABAM2 (BRISC and BRCA1 A complex member 2)
- APPBP2 (amyloid beta precursor protein binding protein 2)
- COL4A3 (collagen type IV alpha 3 chain)
- TCEA2 (transcription elongation factor A2)
- ADAM18 (ADAM metallopeptidase domain 18)
- DAXX (death domain associated protein)
- FBXW10B (F-box and WD repeat domain containing 10B)
- STAT5B (signal transducer and activator of transcription 5B)
- HOXA11 (homeobox A11)
- CD86 (CD86 molecule)
- FBLN2 (fibulin 2)
- ARHGAP35 (Rho GTPase activating protein 35)
- ITGB3 (integrin subunit beta 3)
- KIRREL1 (kirre like nephrin family adhesion molecule 1)
- CCDC85B (coiled-coil domain containing 85B)
- TMEM259 (transmembrane protein 259)
- EED (embryonic ectoderm development)
- PAPPA2 (pappalysin 2)
- CIZ1 (CDKN1A interacting zinc finger protein 1)
- ATXN7L1 (ataxin 7 like 1)
- SNHG20 (small nucleolar RNA host gene 20)
- LOX (lysyl oxidase)
- BATF (basic leucine zipper ATF-like transcription factor)
- AHNAK (AHNAK nucleoprotein)
- PLEKHH3 (pleckstrin homology, MyTH4 and FERM domain containing H3)
- CLEC7A (C-type lectin domain containing 7A)
- BLK (BLK proto-oncogene, Src family tyrosine kinase)
- VPS26C (VPS26 endosomal protein sorting factor C)
- ANKRD36BP2 (ankyrin repeat domain 36B pseudogene 2)
- NUDT21 (nudix hydrolase 21)
- ABHD2 (abhydrolase domain containing 2, acylglycerol lipase)
- ARHGAP33 (Rho GTPase activating protein 33)
- EIF5A (eukaryotic translation initiation factor 5A)
- DFFB (DNA fragmentation factor subunit beta)
- CASK (calcium/calmodulin dependent serine protein kinase)
- ASS1 (argininosuccinate synthase 1)
- DCTN5 (dynactin subunit 5)
- OXCT1 (3-oxoacid CoA-transferase 1)
- EPS8L1 (EPS8 signaling adaptor L1)
- CLN3 (CLN3 lysosomal/endosomal transmembrane protein, battenin)
- ISG20L2 (interferon stimulated exonuclease gene 20 like 2)
- STAMBP (STAM binding protein)
- EIF4E (eukaryotic translation initiation factor 4E)
- USP6NL (USP6 N-terminal like)
- CTDP1 (CTD phosphatase 1)
- GRIP2 (glutamate receptor interacting protein 2)
- DEGS1 (delta 4-desaturase, sphingolipid 1)
